Organism: Homo sapiens
Source: Enrichr library LINCS L1000 Chem Pert
Set type: genes differentially expressed after treatment with a drug or compound
Resource: https://clue.io/

Up-regulated or higher (98):
- AAGAB (alpha and gamma adaptin binding protein)
- AASS (aminoadipate-semialdehyde synthase)
- ABCA4 (ATP binding cassette subfamily A member 4)
- ABHD6 (abhydrolase domain containing 6, acylglycerol lipase)
- ABI2 (abl interactor 2)
- ADH5 (alcohol dehydrogenase 5 (class III), chi polypeptide)
- AGO2 (argonaute RISC catalytic component 2)
- AKAP9 (A-kinase anchoring protein 9)
- AKR1A1 (aldo-keto reductase family 1 member A1)
- ALG8 (ALG8 alpha-1,3-glucosyltransferase)
- ANK1 (ankyrin 1)
- ARID4B (AT-rich interaction domain 4B)
- ASRGL1 (asparaginase and isoaspartyl peptidase 1)
- ATP6V0A1 (ATPase H+ transporting V0 subunit a1)
- BAIAP3 (BAI1 associated protein 3)
- BCKDHB (branched chain keto acid dehydrogenase E1 subunit beta)
- CASQ1 (calsequestrin 1)
- CCND2 (cyclin D2)
- CDC40 (cell division cycle 40)
- CDH3 (cadherin 3)
- CHAC1 (ChaC glutathione specific gamma-glutamylcyclotransferase 1)
- COLQ (collagen like tail subunit of asymmetric acetylcholinesterase)
- CTNNAL1 (catenin alpha like 1)
- CTRB2 (chymotrypsinogen B2)
- CXCR4 (C-X-C motif chemokine receptor 4)
- CYP2R1 (cytochrome P450 family 2 subfamily R member 1)
- DBP (D-box binding PAR bZIP transcription factor)
- DKK3 (dickkopf Wnt signaling pathway inhibitor 3)
- DNTTIP2 (deoxynucleotidyltransferase terminal interacting protein 2)
- DPF2 (double PHD fingers 2)
- DTL (denticleless E3 ubiquitin protein ligase adapter)
- EPS8 (EGFR pathway substrate 8, signaling adaptor)
- FAM149B1 (family with sequence similarity 149 member B1)
- FAM234B (family with sequence similarity 234 member B)
- FERMT2 (FERM domain containing kindlin 2)
- GABPB1 (GA binding protein transcription factor subunit beta 1)
- GABRB3 (gamma-aminobutyric acid type A receptor subunit beta3)
- GOLT1B (golgi transport 1B)
- GPR22 (G protein-coupled receptor 22)
- HEMK1 (HemK methyltransferase 1, mitochondrial release factors N(5)-glutamine)
- HTR5A (5-hydroxytryptamine receptor 5A)
- IFT122 (intraflagellar transport 122)
- IGF1R (insulin like growth factor 1 receptor)
- IL16 (interleukin 16)
- INO80B (INO80 complex subunit B)
- ITGB3 (integrin subunit beta 3)
- JPT2 (Jupiter microtubule associated homolog 2)
- KAT7 (lysine acetyltransferase 7)
- KCND3 (potassium voltage-gated channel subfamily D member 3)
- KCNQ2 (potassium voltage-gated channel subfamily Q member 2)
- KHDRBS3 (KH RNA binding domain containing, signal transduction associated 3)
- KRT12 (keratin 12)
- LAP3 (leucine aminopeptidase 3)
- LIMCH1 (LIM and calponin homology domains 1)
- LONP2 (lon peptidase 2, peroxisomal)
- MTA1 (metastasis associated 1)
- MTMR1 (myotubularin related protein 1)
- MVB12B (multivesicular body subunit 12B)
- MYCBP2 (MYC binding protein 2)
- NFKBIB (NFKB inhibitor beta)
- NPBWR2 (neuropeptides B and W receptor 2)
- NPY4R (neuropeptide Y receptor Y4)
- NR2F6 (nuclear receptor subfamily 2 group F member 6)
- NR4A2 (nuclear receptor subfamily 4 group A member 2)
- NRIP3 (nuclear receptor interacting protein 3)
- OSBPL7 (oxysterol binding protein like 7)
- PARD3 (par-3 family cell polarity regulator)
- PMP22 (peripheral myelin protein 22)
- PMPCA (peptidase, mitochondrial processing subunit alpha)
- PNLIPRP2 (pancreatic lipase related protein 2 (gene/pseudogene))
- POLR2B (RNA polymerase II subunit B)
- PPFIBP1 (PPFIB scaffold protein 1)
- PPP2R5D (protein phosphatase 2 regulatory subunit B'delta)
- PRPF18 (pre-mRNA processing factor 18)
- PRY (PTPN13 like Y-linked)
- PTK2B (protein tyrosine kinase 2 beta)
- PTMA (prothymosin alpha)
- PTN (pleiotrophin)
- RARB (retinoic acid receptor beta)
- RTN3 (reticulon 3)
- SH3BP5 (SH3 domain binding protein 5)
- SLC5A6 (solute carrier family 5 member 6)
- ST3GAL6 (ST3 beta-galactoside alpha-2,3-sialyltransferase 6)
- STAT1 (signal transducer and activator of transcription 1)
- TLE6 (TLE family member 6, subcortical maternal complex member)
- TM4SF1 (transmembrane 4 L six family member 1)
- TNFAIP8 (TNF alpha induced protein 8)
- TNFRSF11B (TNF receptor superfamily member 11b)
- VHL (von Hippel-Lindau tumor suppressor)
- VIPAS39 (VPS33B interacting protein, apical-basolateral polarity regulator, spe-39 homolog)
- WASHC3 (WASH complex subunit 3)
- XK (X-linked Kx blood group antigen, Kell and VPS13A binding protein)
- ZNF783 (zinc finger protein 783)
- ZNF79 (zinc finger protein 79)
- ZNHIT2 (zinc finger HIT-type containing 2)
- ZNHIT3 (zinc finger HIT-type containing 3)
- ZNHIT6 (zinc finger HIT-type containing 6)
- ZWILCH (zwilch kinetochore protein)

Down-regulated or lower (80):
- PRB1 (proline rich protein BstNI subfamily 1)
- TMEM109 (transmembrane protein 109)
- BRCA2 (BRCA2 DNA repair associated)
- PUM2 (pumilio RNA binding family member 2)
- HNRNPF (heterogeneous nuclear ribonucleoprotein F)
- BRAP (BRCA1 associated protein)
- ATP2B4 (ATPase plasma membrane Ca2+ transporting 4)
- DSG2 (desmoglein 2)
- PTPRF (protein tyrosine phosphatase receptor type F)
- ADRB3 (adrenoceptor beta 3)
- HLF (HLF transcription factor, PAR bZIP family member)
- QTGAL (queuosine-tRNA galactosyltransferase)
- EML3 (EMAP like 3)
- CTNNA1 (catenin alpha 1)
- CYP4A11 (cytochrome P450 family 4 subfamily A member 11)
- WDR26 (WD repeat domain 26)
- NFX1 (nuclear transcription factor, X-box binding 1)
- HNF4A (hepatocyte nuclear factor 4 alpha)
- HFE (homeostatic iron regulator)
- DHRS2 (dehydrogenase/reductase 2)
- FN1 (fibronectin 1)
- ATXN7L1 (ataxin 7 like 1)
- PMVK (phosphomevalonate kinase)
- RAB5A (RAB5A, member RAS oncogene family)
- CASP3 (caspase 3)
- DSCR4 (Down syndrome critical region 4)
- G6PC2 (glucose-6-phosphatase catalytic subunit 2)
- COL8A1 (collagen type VIII alpha 1 chain)
- HLTF (helicase like transcription factor)
- ARHGAP25 (Rho GTPase activating protein 25)
- ABCG1 (ATP binding cassette subfamily G member 1)
- DOCK6 (dedicator of cytokinesis 6)
- BFAR (bifunctional apoptosis regulator)
- CENPC (centromere protein C)
- ADAR (adenosine deaminase RNA specific)
- CA12 (carbonic anhydrase 12)
- CALR (calreticulin)
- NTRK2 (neurotrophic receptor tyrosine kinase 2)
- DENR (density regulated re-initiation and release factor)
- DRD1 (dopamine receptor D1)
- DPYD (dihydropyrimidine dehydrogenase)
- LINC00574 (long independently transcribed non-coding RNA 574)
- PLEKHH3 (pleckstrin homology, MyTH4 and FERM domain containing H3)
- OPCML (opioid binding protein/cell adhesion molecule like)
- DNAJC4 (DnaJ heat shock protein family (Hsp40) member C4)
- FAM163A (family with sequence similarity 163 member A)
- RNMT (RNA guanine-7 methyltransferase)
- TOP2A (DNA topoisomerase II alpha)
- PVRIG (PVR related immunoglobulin domain containing)
- AP1S1 (adaptor related protein complex 1 subunit sigma 1)
- NAXD (NAD(P)HX dehydratase)
- ADD3 (adducin 3)
- DFFB (DNA fragmentation factor subunit beta)
- ACOX1 (acyl-CoA oxidase 1)
- APOE (apolipoprotein E)
- DCAF6 (DDB1 and CUL4 associated factor 6)
- KLK3 (kallikrein related peptidase 3)
- IFT81 (intraflagellar transport 81)
- CCL22 (C-C motif chemokine ligand 22)
- NALF2 (NALCN channel auxiliary factor 2)
- ART3 (ADP-ribosyltransferase 3 (inactive))
- CAPRIN2 (caprin family member 2)
- TBP (TATA-box binding protein)
- DNAH17 (dynein axonemal heavy chain 17)
- GINS2 (GINS complex subunit 2)
- MTERF3 (mitochondrial transcription termination factor 3)
- DPY19L2P2 (DPY19L2 pseudogene 2)
- CACNB1 (calcium voltage-gated channel auxiliary subunit beta 1)
- TMEM267 (transmembrane protein 267)
- GOLGB1 (golgin B1)
- RAP2A (RAP2A, member of RAS oncogene family)
- HHEX (hematopoietically expressed homeobox)
- ABCF3 (ATP binding cassette subfamily F member 3)
- CIB2 (calcium and integrin binding family member 2)
- ARL2BP (ARF like GTPase 2 binding protein)
- CCL5 (C-C motif chemokine ligand 5)
- CUL4B (cullin 4B)
- SQOR (sulfide quinone oxidoreductase)
- LINC00115 (long independently transcribed non-coding RNA 115)
- ABHD2 (abhydrolase domain containing 2, acylglycerol lipase)

Set: CPC006 HEPG2 6H-BRD-K64642496-40.0
